Set: Oligodendrocyte Requires Chd7 Chd8 GSE116600 1
Species: Mus musculus
Database: Enrichr library RNAseq Automatic GEO Signatures Mouse
Study: GSE116600
Set type: genes differentially expressed between conditions of a GEO RNA-seq study

Up-regulated or higher (250):
Aaas, Aak1, Abcc12, Abcg1, Adam19, Adamts3, Adgrl2, Aebp1, Aen, Akap12, Akna, Ankrd34c, Anln, Ano3, Ano6, Apaf1, Arhgap11a, Arhgef39, Aunip, Aurka, Aurkb, Bax, Bbc3, BC030867, Bcl6b,
Birc5, Bmp7, Btbd19, Cad, Camk2b, Ccnb1, Ccnd1, Ccnd2, Ccnd3, Ccnf, Ccng1, Cdc20, Cdc25a, Cdc25b, Cdc25c, Cdc34, Cdh4, Cdkn1a, Cdkn2a, Cdkn2b, Celf5, Cenpa, Cep135, Cep162, Cep89,
Chrm3, Ckap2, Ckmt1, Clic1, Clic5, Cotl1, Cox6b2, Cpne8, Creb3l1, Creb5, Crh, Ctse, Cxcl10, Dact1, Dcxr, Ddias, Ddit4l, Ddx11, Ddx60, Dennd2c, Depdc1b, Dglucy, Dtx3l, Eda2r, Egr2,
Egr3, Eif4ebp1, Emilin2, Enpp1, Epb41l4b, Ephx1, Ercc6l, Eri2, Espl1, Esr1, Exoc4, Fam135b, Fbn2, Fndc3b, Foxm1, Frmd8, Galnt6, Gas2l3, Gbp3, Gbp7, Gtse1, Haus3, Haus6, Hectd2, Hhipl2,
Hirip3, Hmga2, Hpcal1, Hs3st4, Ifi27, Ifih1, Ifit1, Ifit3, Ifit3b, Iigp1, Il1rap, Incenp, Inka2, Insyn2a, Iqschfp, Iqsec3, Irf7, Irf9, Irgm1, Itga8, Itpripl1, Kcnc1, Elk3, Kcnj4, Kif18b,
Kif20a, Kif22, Kif23, Kif2c, Kifc1, Kifc5b, Knstrn, Lama4, Lif, Lilrb4a, Liph, Lmtk2, Lpo, Lrrfip1, Mab21l3, Madcam1, Map3k20, Mapkapk3, Mcam, Megf6, Mest, Metrnl, Mideas, Mlkl, Msn,
Myh9, Nmi, N4bp1, Ncapd2, Ncaph, Nek2, Nek6, Nes, Nfkb2, Nlrc5, Arc, Nomo1, Nrgn, Oas1b, Oas2, Oasl2, Odc1, Parp14, Parp9, Pdlim7, Pear1, Phlda1, Phlda3, Pidd1, Pierce1,
Piezo1, Pif1, Pirt, Plekha4, Plk1, Plk2, Pmaip1, Podn, Polq, Pprc1, Prc1, Prokr1, Prrg4, Psrc1, Ptp4a3, Ptpn3, Pxylp1, Rab20, Rad18, Rbm43, Recql4, Relb, Rflna, Rhbdf2, Rhoq,
Rigi, Rnf213, Ror2, Rras, Rsad2, Rtp4, Sack1d, Scml4, Sec14l5, Sh3pxd2a, Sipa1, Ska3, Slc19a2, Slc25a25, Slc29a1, Slc38a4, Slfn8, Smad3, Smtn, Smyd5, Sp100, Spag5, Spdl1, Specc1, Srgap2,
Sstr2, Stat1, Stk10, Sv2c, Synj2, Tap1, Tbc1d1, Tbc1d31, Tedc1, Polk, Timp1, Tmtc3, Tnfaip6, Tnfrsf10b, Tnfrsf12a, Trim25, Troap, Trp53, Tubb6, Ubash3b, Usp18, Utp20, Vgf, Vim, Wwc1

Down-regulated or lower (250):
1700025G04Rik, A930009A15Rik, Abhd12, Adamts5, Adarb2, Afg1l, Akap19, Alg2, Ankrd46, Aph1b, Arb2a, Arhgap24, Arhgap35, Arhgef10l, Arl4a, Arsb, Astn2, Atcay, Atmin, Atp10b, Atp6v0e2, Atp6v1g2, Atp8a1, Atp9a, Atraid,
B3gnt7, Bcar1, Bcas1, Bmerb1, Bmp4, Bpgm, Brinp3, C1ql1, C1ql3, Cadm1, Cadm2, Cadm3, Calcrl, Caly, Camsap2, Cav1, Cbln2, Ccdc85a, Cdc42se2, Cdh13, Cdh7, Cdk14, Cdo1, Chga, Chgb,
Chpt1, Clstn3, Clxn, Cp, Creg2, Cspg5, Cyld, Cyp2j6, D430019H16Rik, Dach2, Dcaf12l1, Dcx, Dennd11, Dlg2, Dner, Dpp10, Dpy19l3, Dpyd, E130114P18Rik, Edil3, Ednrb, Ehd3, Elmo1, Enpp2, Enpp5,
Entrep2, Epb41, Epha5, Fa2h, Fbp1, Fbxo7, Fign, Fstl5, Fxyd6, Fyn, Gabrg1, Gal3st1, Galnt13, Gltp, Gpc5, Gpm6a, Gpr165, Gpr37l1, Grid1, Grid2, Grtp1, Ngb, Gucy1a1, Gucy2f, Hif1a,
Il18, Jakmip1, Kank1, Kcnab1, Kcnd2, Klf8, Lcorl, Lhfpl3, Lims2, Lrfn1, Lrfn5, Lrpap1, Lrrc4c, Lrrn1, Lrrtm4, Luzp2, Ly6h, Macrod2, Mb21d2, Me3, Mfsd2a, Mfsd6, Mgll, Mif4gd, Mycl,
Nalcn, Nalf1, Ncald, Nckap1, Neu4, Nipal3, Nkain4, Nrxn1, Nxph1, Olfm3, Omg, Opcml, Ophn1, Pccb, Pcdh11x, Pcdh20, Pcdh7, Pcsk2, Pcyox1, Pde4d, Pde8b, Phactr3, Phyh, Pid1, Plcb1,
Pllp, Plppr1, Plppr5, Podxl2, Ppm1l, Ppp2r3a, Prkcq, Prrg3, Pter, Pth1r, Ptprr, Rab11fip2, Rab33a, Rab5b, Ralgps1, Ralyl, Rap1gap2, Rbm11, Reep3, Rerg, Rin2, Rnf13, Rnf144a, Robo1, Rps6kl1,
Scamp1, Scamp2, Scel, Scg5, Scn2a, Scn3a, Scrg1, Sel1l, Selenos, Sema3d, Sema5a, Septin7, Septin8, Serinc5, Aig1, Sez6l, Shisa4, Shisa9, Shisal1, Sirt2, Slc1a1, Slc24a3, Slc27a4, Slc44a1, Slc49a4, Slc5a7,
Slc6a19, Slc7a3, Slc9d1, Slitrk3, Slitrk6, Sntg1, Sowahc, Sox8, Spon1, Stx2, Sulf2, Susd5, Sv2a, Syn2, Syne1, Tafa1, Tafa2, Tbc1d23, Tcp11l2, Tenm1, Tgfa, Thra, Thsd7b, Tle4, Tmcc3,
Tmeff1, Tmeff2, Tmem100, Tmem106b, Tmem132c, Tmem255a, Tmem278, Tmem9, Tnr, Tox, Trav12-4, Tspan3, Txndc16, Ugt8a, Urm1, Usp20, Vcan, Vmac, Vstm2a, Wasf1, Zcchc18, Zfp365, Zfp488, Zfp804a
